# Associate Mediate Gsdma Contribution GSE104174 1

Organism: Homo sapiens
Source: Enrichr library RNAseq Automatic GEO Signatures Human
Set type: genes differentially expressed between conditions of a GEO RNA-seq study

Up-regulated or higher (250):
ABCB4, ABLIM3, AC090094.1, ACTR10, ADARB1, AHNAK, AK6, ALAD, ALDH3A2, ALG5, AMMECR1L, ANKLE2, ANKRD40, ANKRD50, APLP2, AREL1, ASPH, ATF6, ATP1B3, ATP6V1D, B4GALT4, BAG5, BCL2A1, BCL2L1, BOD1,
BRK1, BTBD7, BTG2, BZW1P2, C22orf23, C5AR1, C8orf33, CAT, CCDC80, CCT5, CD83, CD99, CDK7, CDKN2B, CDV3, CFAP36, CHMP3, CLCF1, CMBL, COPS9, CRK, CSF3, CSNK2A2, CTNNA1, CYCSP52,
DCAF6, DCTN6, DDX6, DENND2C, DHRS7, DNAJB4, DOCK1, DUSP1, DUSP2, DUSP3, DUXAP9, EEF1A1P6, EIF2B5, EIF2S1, EIF3A, EIF3B, EIF4A1, EIF4ENIF1, EIF4G2, EIF4G3, EIF4H, EIF5, ELL2, EPOP, ERMP1,
ESYT2, ETS2, F11R, F2RL2, F3, FAH, FAM20B, FBLN5, FCAMR, FKBP3, FSCN1, FSTL3, FTH1P7, FZD7, GALNT7, GATM, GBE1, GGNBP2, GLA, GLOD4, GLUD1, GNL2, GPAT4, GPR183, GSTO1,
HEBP1, HES1, HNRNPK, ID2, IL10, ING2, INSIG1, IRGQ, ITFG1, ITGB1, JAG1, JARID2, KCNE1, KCTD10, KIFBP, KTN1, LIPH, LL22NC03-80A10.6, LRRC42, LRRC59, LYRM4, LZIC, MAFF, MAGED2, MAP3K7,
METAP1, METTL21EP, MFGE8, MFSD2A, MGST2, MICALL1, MKKS, MMP19, MORF4L1, MPP3, MPZL1, MRAS, MRO, MRPL33, MTPAP, MTURN, NAPG, NDEL1, NDUFAF2, NEK10, NFKBID, NOMO1, NPEPPS, NPL, NR4A3,
NR6A1, NRP2, NTAN1, OCRL, ODR4, P3H2, P4HA2, PAIP1, PAM, PAX6, PAX8, PCSK6, PDE8A, PHF13, PHLPP2, PHYH, PIM3, POGK, PON2, PPARA, PPIL4, PPP1R15B, PPP1R26, PPP2CB, PPP4R1,
PRDX4, PSMD11, PSMD7, PTPDC1, PTPN11, PTX3, PWP1, RALA, RAN, RARS2, RASA1, RASSF5, RASSF8, RCC2, RELL1, RGS16, RNF145, RP11-437B10.1, RP11-958N24.2, RPS6KA2, RRAGD, RRN3, SARNP, SBDS, SCCPDH,
SEL1L, SELENOS, SEPTIN2, SERPINB6, SETD3, SF3B6, SIRAL1, SKP1, SLC25A13, SLC6A6, SLC9D1, SMIM7, SMS, SNN, SPAG9, SQSTM1, SRP14, SSR3, ST13, STX2, SUSD1, TAMALIN, TBC1D8, TCEAL3, TCEAL4,
TM2D2, TMED4, TMEM192, TRAF6, TRIB1, UBE2I, UBE3C, USP24, USP31, VAMP3, VDAC2, YRDC, YWHAE, YWHAG, YWHAZ, ZBTB46, ZFYVE21, ZNF134, ZNF136, ZNF140, ZNF329, ZNF350, ZNF649, ZNF664, ZNF71

Down-regulated or lower (250):
MRTFA, AKAP3, SYMPK, RRAS, NPRL2, CITED2, IFNG, FSD1, SPRN, USP20, TBC1D31, CETP, ETFBKMT, DENND1C, MARCKSL1, NPR2, TPI1P2, CDON, HSD17B1, IKBKE, SLC38A5, NLRC5, PAX5, POLM, CHRNE,
TEAD2, RINL, NHERF1, OR2I1, RERE, RAB27B, CIMAP1B, CXCL9, RP11-226E21.4, HNRNPA1L2, CORIN, INAVA, EML6, LEAP2, TRIM59, GDPD5, SYNPO, GSDMB, SLAMF8, PDE7A, PYCR1, ASPHD2, GRIN2D, CXCL13, REEP2,
SNX20, LRRC61, ERBB2, AGAP12P, ECHDC2, TFAP4, SLC25A10, CARD11, IGHG3, ASB16, ZBED2, FAM217B, ANKRD23, SV2A, GIMAP1-GIMAP5, LAG3, FCRL5, LMCD1, ARHGAP9, EHMT1, ITPR3, CSPG4P10, DVL2, SASS6, RBM26,
ZNF217, ZNF793, SIDT1, CDC40, SIT1, APOBEC3C, BTN3A1, LRRC25, FBXL18, AGGF1P2, ZNF493, PLEKHG6, APOBEC3D, PROB1, SNHG28, RBCK1, HOXB4, XCL1, AC000367.1, GP6, PIGM, DHRS4, ORMDL3, RGP1, SLC17A7,
HOXB2, SF3A2, SLC16A13, CACNB2, MED25, GIMAP6, TONSL, GRIP2, PARP10, FCRL3, CLEC10A, BCAS1, SPATC1, CLEC18B, RSBN1L, SYT15, FAAP24, AKAP11, SP140, SEPTIN6, ARMH1, BORA, DIPK2A, CARMIL2, ZNF738,
CDK2AP2, POLR1HASP, TNRC6B, SERPINF2, CCDC138, GSDMD, RIN1, CCP110, HEMK1, GIMAP2, KLRC4, CD27, GPR135, HEXD, CCHCR1, TRABD2A, HIRA, SCO2, PGGHG, C5, SIGLEC10, PHACTR4, PROSER1, APOBEC3F, WAS,
TOX2, GIMAP4, TSPAN5, ZNF341, EHMT2, PCGF2, NUP214, ZNF781, UBA7, ADCY7, ZNF292, PDCD1, C1QTNF6, GCAT, BSND, TEDC2, CYSLTR2, RPL7AP64, DROSHA, KCNJ10, VPS9D1, STAG3, IFFO1, GNG4, PUS7L,
HCG4P7, TNK2, REPIN1, FCRL6, DCLRE1C, MATN1, SP140L, IPCEF1, OPLAH, NFXL1, TMSB15B, KIAA0513, DUOX1, CARF, HORMAD1, PDE5A, HEXIM2, CD7, CPED1, RGS14, ANKRD13B, IGIP, IL21R, PURA, LSM2,
TBC1D17, TLE2, SMTNL1, ENTREP3, IFT70B, GIMAP1, CD1D, NXPE3, P2RY13, CCDC97, ATP10A, GVINP1, FBF1, SFI1, ZBTB32, RP11-494O16.3, GIMAP8, USF1, TRAPPC2, RPL28, PRR12, MLC1, RNF208, AC009950.1, RBP5,
SARM1, ANKRD30BL, RP11-98J23.2, MKNK2, LDB1, TSPOAP1, SZT2, ANKRD22, SKP2, VDR, FCRL2, MLLT3, CARMIL3, APOBEC3G, ZNF780B, FAM8A1, ZNF138, TIAM2, SMYD4, PGBD5, THEMIS2, PABIR2, MIF4GD, LTBP4, PRKD2

Study: GSE104174
